SA-419050
Homo sapiens, Harmonizome dataset LINCS L1000 CMAP Chemical Perturbation Consensus Signatures

Set type: small molecule perturbation
Association: gene-small molecule associations by differential expression of gene following small molecule perturbation
Measurement: gene expression by L1000 assay

Increased expression (2):
- PARP2 (poly(ADP-ribose) polymerase 2)
- TCEA2 (transcription elongation factor A2)

Decreased expression (1):
- ICAM1 (intercellular adhesion molecule 1)
